CPC012 VCAP 24H-BRD-K07023879-10.0
Homo sapiens, Enrichr library LINCS L1000 Chem Pert

Set type: genes differentially expressed after treatment with a drug or compound
Resource: https://clue.io/

Up-regulated or higher (21):
- GATA3 (GATA binding protein 3)
- BIRC5 (baculoviral IAP repeat containing 5)
- PSMC6 (proteasome 26S subunit, ATPase 6)
- GTF2E2 (general transcription factor IIE subunit 2)
- DNAJC4 (DnaJ heat shock protein family (Hsp40) member C4)
- CEP83 (centrosomal protein 83)
- TNFRSF21 (TNF receptor superfamily member 21)
- SASH3 (SAM and SH3 domain containing 3)
- ARHGAP33 (Rho GTPase activating protein 33)
- KRT8P12 (keratin 8 pseudogene 12)
- CDC14B (cell division cycle 14B)
- CCL18 (C-C motif chemokine ligand 18)
- SLC35F2 (solute carrier family 35 member F2)
- ANK1 (ankyrin 1)
- GOSR1 (golgi SNAP receptor complex member 1)
- DHRS2 (dehydrogenase/reductase 2)
- CREBBP (CREB binding lysine acetyltransferase)
- FBP2 (fructose-bisphosphatase 2)
- CCDC25 (coiled-coil domain containing 25)
- DHDDS (dehydrodolichyl diphosphate synthase subunit)
- HBB (hemoglobin subunit beta)

Down-regulated or lower (17):
- ABCC5 (ATP binding cassette subfamily C member 5)
- ARPC4 (actin related protein 2/3 complex subunit 4)
- ASAP2 (ArfGAP with SH3 domain, ankyrin repeat and PH domain 2)
- CIZ1 (CDKN1A interacting zinc finger protein 1)
- COCH (cochlin)
- COPZ1 (coat protein complex I subunit zeta 1)
- EXT1 (exostosin glycosyltransferase 1)
- GMNN (geminin DNA replication inhibitor)
- HACL2 (2-hydroxyacyl-CoA lyase 2)
- ICMT (isoprenylcysteine carboxyl methyltransferase)
- INHBE (inhibin subunit beta E)
- KCNS3 (potassium voltage-gated channel modifier subfamily S member 3)
- MLX (MAX dimerization protein MLX)
- NRG1 (neuregulin 1)
- PAGR1 (PAXIP1 associated glutamate rich protein 1)
- PLIN3 (perilipin 3)
- SERPINA6 (serpin family A member 6)
